UK 383367
Homo sapiens, Enrichr library Proteomics Drug Atlas 2023

Set type: proteins whose abundance changes after treatment with a compound
Resource: https://www.nature.com/articles/s41587-022-01539-0

Up-regulated or higher (143):
ABHD11, ACY1, ANKRD39, APAF1, ARPP19, ATF6B, ATP6V0D1, ATXN7L3B, BAG3, BIRC5, BLOC1S2, BORCS6, BRF2, BRK1, CACUL1, CARD19, CCDC57, CCDC90B, CCNDBP1, CELSR3, CENPH, CEP55, CERK, CLIC6, CLU,
COL12A1, COL18A1, COMMD3, COMMD5, COPE, COPS4, COPZ1, COQ4, COQ9, CYB5B, DAD1, DAP, DBI, DERPC, DNAJB4, E2F7, ECI1, EIF3K, EIF5A2, ELOF1, ERH, ERICH5, FAM161A, FAM241B, FAT1,
FRMPD3, GCLM, GINS2, GLTP, GNG5, GON7, GPBP1, HAUS1, HAUS4, HIKESHI, HIPK1, IER2, IFRD1, IMMT, JPT1, KHDC4, KLHL21, LIMCH1, LRRC20, MBP, MCL1, MED30, MIS12, MRPL54, MTX2,
MTX3, NAA20, NAXE, NQO2, NUCB2, NUS1, NUTF2, ODC1, PAIP2, PEF1, PEX14, PGLS, PIP, PITX2, PSRC1, PTRHD1, RASSF3, RBIS, RCBTB1, REX1BD, RNF138, RNF185, RPL26, RPSA, RTRAF,
RXYLT1, S100A14, SARAF, SF3B5, SKA3, SLC7A11, SP100, SPAG5, SREBF1, STARD4, STMN1, SYNE4, TCEAL8, TCP11L1, TMC4, TMEM242, TMUB1, TMUB2, TNFRSF10B, TNFRSF1A, TPBG, TPM1, TPM2, TPM3, TPM4,
TTC19, TTC7A, TTC9C, TTLL4, TXNL4B, UBE2J1, UBE2T, UBQLN2, UBXN8, USP33, UXT, VPS28, VPS37A, VPS37B, WDR24, WHAMM, ZFAND5, ZNF543

Down-regulated or lower (147):
ABHD17C ACTBL2 ADAM22 ADCY10 AGPAT4 ALG11 ANAPC11 ANGPTL4 ANKRD13D AOC1 BCAM BRD10 BRMS1 CBFA2T2 CCDC82 CD63 CEP112 CKM CLCN3 CMC1 CNPY2 CNTNAP3 COBL CPAP CRKL
CRYBG2 CSTB CYP24A1 DHRS3 DIABLO DOLPP1 DOP1A EHF EI24 ELF3 EMP3 ENO1 ERAP1 FABP5 FAM171B FAM8A1 FBXL4 FSTL3 FTH1 GPD1 GPRC5B GTF2A1 HAS3 HES1 HLA-F
HM13 HMGCR HRH1 HYAL2 IGF1R IGFBP6 IGSF8 ITGAM KDELR3 KLK6 KMT2B KSR2 LPCAT4 LSM8 MARCHF6 MED12L MED4 MEGF8 MGST1 MSRB2 MT1E MT1F MT1X MT2A MYADM
NDUFS6 NEB NLGN2 NPHP3 NR1D2 PAQR7 PDLIM1 PEX13 PFKFB1 PHPT1 PIEZO1 PITHD1 PLAUR PRAF2 PRKCSH PSMB9 PTPRD PTPRF QSOX2 RAB20 RCE1 RDH11 REEP5 RER1 RETREG1
RGL3 RGN RHBDD1 RNF170 RNFT2 RPS21 S100A10 SDC4 SEMA7A SF3B4 SHANK2 SHPRH SIDT2 SLC19A2 SLC25A23 SLC38A12 SLC41A3 SLC6A6 SLC71A2 SMAD1 SNRPF SP100 SPIN4 STOM TACSTD2
TGOLN2 TLE1 TLL2 TMBIM6 TMEM208 TMEM51 TMEM68 TMEM87B TMT1B TOR3A TOR4A TRAM2 TUBAL3 UBE3B VAMP8 WSB2 ZBTB41 ZDHHC13 ZDHHC2 ZDHHC23 ZFP62 ZNF2
